# CPC007 A375 6H-BRD-K03371390-10.0

Organism: Homo sapiens
Source: Enrichr library LINCS L1000 Chem Pert
Set type: genes differentially expressed after treatment with a drug or compound
Resource: https://clue.io/

Up-regulated or higher (58):
- DYNC1LI2 (dynein cytoplasmic 1 light intermediate chain 2)
- TM4SF1 (transmembrane 4 L six family member 1)
- ALDH7A1 (aldehyde dehydrogenase 7 family member A1)
- PUS7L (pseudouridine synthase 7 like)
- CXCR4 (C-X-C motif chemokine receptor 4)
- TM9SF1 (transmembrane 9 superfamily member 1)
- CASQ2 (calsequestrin 2)
- ATP6V1E1 (ATPase H+ transporting V1 subunit E1)
- CCNB2 (cyclin B2)
- HADHA (hydroxyacyl-CoA dehydrogenase trifunctional multienzyme complex subunit alpha)
- TCF12 (transcription factor 12)
- CMAS (cytidine monophosphate N-acetylneuraminic acid synthetase)
- RACGAP1 (Rac GTPase activating protein 1)
- KLK13 (kallikrein related peptidase 13)
- C6orf62 (chromosome 6 open reading frame 62)
- DCP1A (decapping mRNA 1A)
- ASPN (asporin)
- GJB5 (gap junction protein beta 5)
- ATP2A3 (ATPase sarcoplasmic/endoplasmic reticulum Ca2+ transporting 3)
- DPT (dermatopontin)
- CALY (calcyon neuron specific vesicular protein)
- ARL4D (ARF like GTPase 4D)
- EHMT1 (euchromatic histone lysine methyltransferase 1)
- CTBP2 (C-terminal binding protein 2)
- KRIT1 (KRIT1 ankyrin repeat containing)
- ANAPC5 (anaphase promoting complex subunit 5)
- ARL8B (ARF like GTPase 8B)
- ZBTB35 (zinc finger and BTB domain containing 35)
- IPO7 (importin 7)
- CCDC81 (coiled-coil domain containing 81)
- AFF1 (ALF transcription elongation factor 1)
- KIAA0509
- DR1 (down-regulator of transcription 1)
- RASA1 (RAS p21 protein activator 1)
- ASF1A (anti-silencing function 1A histone chaperone)
- ANXA2P1 (annexin A2 pseudogene 1)
- DYNLL1 (dynein light chain LC8-type 1)
- CHD4 (chromodomain helicase DNA binding protein 4)
- APOF (apolipoprotein F)
- ARMC1 (armadillo repeat containing 1)
- HAUS7 (HAUS augmin like complex subunit 7)
- SFN (stratifin)
- NFIB (nuclear factor I B)
- OGFRL1 (opioid growth factor receptor like 1)
- LARP1 (La ribonucleoprotein 1, translational regulator)
- ANXA2P2 (annexin A2 pseudogene 2)
- OR10J1 (olfactory receptor family 10 subfamily J member 1)
- SOX11 (SRY-box transcription factor 11)
- CTSS (cathepsin S)
- HS3ST3A1 (heparan sulfate-glucosamine 3-sulfotransferase 3A1)
- DTNA (dystrobrevin alpha)
- CTSZ (cathepsin Z)
- KCNA2 (potassium voltage-gated channel subfamily A member 2)
- HAVCR1 (hepatitis A virus cellular receptor 1)
- ITSN2 (intersectin 2)
- TIMELESS (timeless circadian regulator)
- DCLK1 (doublecortin like kinase 1)
- AGTR1 (angiotensin II receptor type 1)

Down-regulated or lower (33):
- ABI2 (abl interactor 2)
- ACBD3 (acyl-CoA binding domain containing 3)
- ADAMTS2 (ADAM metallopeptidase with thrombospondin type 1 motif 2)
- ADCY2 (adenylate cyclase 2)
- AP1S2 (adaptor related protein complex 1 subunit sigma 2)
- APOC4 (apolipoprotein C4)
- ARHGAP33 (Rho GTPase activating protein 33)
- ASGR2 (asialoglycoprotein receptor 2)
- ATXN10 (ataxin 10)
- BRCA2 (BRCA2 DNA repair associated)
- CA4 (carbonic anhydrase 4)
- CDC40 (cell division cycle 40)
- CLEC7A (C-type lectin domain containing 7A)
- CLN3 (CLN3 lysosomal/endosomal transmembrane protein, battenin)
- CNOT8 (CCR4-NOT transcription complex subunit 8)
- CPNE6 (copine 6)
- CYP1A2 (cytochrome P450 family 1 subfamily A member 2)
- EIF5A (eukaryotic translation initiation factor 5A)
- FAM149B1 (family with sequence similarity 149 member B1)
- FGFR3 (fibroblast growth factor receptor 3)
- GABBR1 (gamma-aminobutyric acid type B receptor subunit 1)
- GYG2 (glycogenin 2)
- HBB (hemoglobin subunit beta)
- HEMK1 (HemK methyltransferase 1, mitochondrial release factors N(5)-glutamine)
- IFT81 (intraflagellar transport 81)
- RADX (RPA1 related single stranded DNA binding protein, X-linked)
- RELB (RELB proto-oncogene, NF-kB subunit)
- SUPV3L1 (Suv3 like RNA helicase)
- TMCO1 (transmembrane and coiled-coil domains 1)
- TRPM3 (transient receptor potential cation channel subfamily M member 3)
- XPNPEP1 (X-prolyl aminopeptidase 1)
- ZSCAN16 (zinc finger and SCAN domain containing 16)
- ZZEF1 (zinc finger ZZ-type and EF-hand domain containing 1)
